Gene set: Almonertinib (mesylate)_HOP62
Species: Homo sapiens
Database: Harmonizome dataset Tahoe Therapeutics Tahoe 100M Perturbation Atlas
Description: Almonertinib (mesylate) perturbation in HOP62 cell line (Tahoe Therapeutics)
Set type: drug perturbation
Association: gene-drug perturbation associations by differential expression of gene following drug perturbation
Measurement: gene expression by RNA-seq

Increased expression (100):
SERPINE1 HSP90B1 PTMA HSP90AB1 P4HB VEGFA FAM13A VIM P4HA1 RPS8 IGF2 TPT1 RPL26 RPS3 RPL23 RPS12 SLC2A3 UBA6 WDR45B PABPC1 PDIA6 MT2A RPL35A G0S2 MYH9
EEF1G DDIT4 CALR NGLY1 RPLP2 ANKRD11 HSPA5 RPL12 RPL37A RPS27A SIPA1L3 TNS1 AKAP12 RNMT ADM OGA CANX PPP1R15A PDIA4 NAP1L1 SPAG9 EEF1A1 FOSL1 ELL2 RPS13
UBR5 ERO1A RBPJ MYL6 IRS2 RASA3 KLF6 RPL13A RPL6 RPL11 GNPDA1 VASP SEC24A POFUT4 TPM3 SEPTIN9 FAM162A UBC GOLGA4 RPL34 TAC4 RPS29 HILPDA RPL3 NAMPT
RPS6 RPL5 RPS17 RPS19 EIF3A SET SETD5 HPCAL1 CLEC1B FGFR1 PTPRF RPS27 SPARC AKAP10 RPL9 USP3 TM4SF1 RPS2 RPL36A COL7A1 WSB1 ENO1 TMED9 TMEM158 GANAB

Decreased expression (100):
- HMGA2 (high mobility group AT-hook 2)
- GAPDH (glyceraldehyde-3-phosphate dehydrogenase)
- HSP90AA1 (heat shock protein 90 alpha family class A member 1)
- EXT1 (exostosin glycosyltransferase 1)
- GLIS3 (GLIS family zinc finger 3)
- DCBLD2 (discoidin, CUB and LCCL domain containing 2)
- CD44 (CD44 molecule (IN blood group))
- RFX8 (regulatory factor X8)
- TRIO (trio Rho guanine nucleotide exchange factor)
- TIMP1 (TIMP metallopeptidase inhibitor 1)
- NALF1 (NALCN channel auxiliary factor 1)
- YWHAZ (tyrosine 3-monooxygenase/tryptophan 5-monooxygenase activation protein zeta)
- DST (dystonin)
- COL6A3 (collagen type VI alpha 3 chain)
- BICD1 (BICD cargo adaptor 1)
- CALM1 (calmodulin 1)
- CCND1 (cyclin D1)
- AHNAK (AHNAK nucleoprotein)
- ASPH (aspartate beta-hydroxylase)
- NDRG1 (N-myc downstream regulated 1)
- ZBTB20 (zinc finger and BTB domain containing 20)
- ITGA3 (integrin subunit alpha 3)
- AGAP1 (ArfGAP with GTPase domain, ankyrin repeat and PH domain 1)
- TAS2R14 (taste 2 receptor member 14)
- FTL (ferritin light chain)
- ERRFI1 (ERBB receptor feedback inhibitor 1)
- TANC2 (tetratricopeptide repeat, ankyrin repeat and coiled-coil containing 2)
- PLOD2 (procollagen-lysine,2-oxoglutarate 5-dioxygenase 2)
- CDH13 (cadherin 13)
- ZBTB38 (zinc finger and BTB domain containing 38)
- NAV1 (neuron navigator 1)
- SMYD3 (SET and MYND domain containing 3)
- MYO10 (myosin X)
- MAP1B (microtubule associated protein 1B)
- KPNA4 (karyopherin subunit alpha 4)
- ITGB1 (integrin subunit beta 1)
- IMMP2L (inner mitochondrial membrane peptidase subunit 2)
- ANXA2 (annexin A2)
- FMN1 (formin 1)
- SIPA1L1 (signal induced proliferation associated 1 like 1)
- PGK1 (phosphoglycerate kinase 1)
- LOC112694756 (uncharaterized LOC112694756)
- VDAC1 (voltage dependent anion channel 1)
- VCL (vinculin)
- TBC1D5 (TBC1 domain family member 5)
- CCDC91 (coiled-coil domain containing 91)
- ETV6 (ETS variant transcription factor 6)
- OSMR (oncostatin M receptor)
- F3 (coagulation factor III, tissue factor)
- DIAPH2 (diaphanous related formin 2)
- SMAD3 (SMAD family member 3)
- ABL2 (ABL proto-oncogene 2, non-receptor tyrosine kinase)
- PLEKHA5 (pleckstrin homology domain containing A5)
- ASPM (assembly factor for spindle microtubules)
- RAI14 (retinoic acid induced 14)
- ANKRD12 (ankyrin repeat domain 12)
- PHLDA1 (pleckstrin homology like domain family A member 1)
- PITPNC1 (phosphatidylinositol transfer protein cytoplasmic 1)
- TXNRD1 (thioredoxin reductase 1)
- EIF4G2 (eukaryotic translation initiation factor 4 gamma 2)
- SCD (stearoyl-CoA desaturase)
- RAD51B (RAD51 paralog B)
- CDK6 (cyclin dependent kinase 6)
- WNK1 (WNK lysine deficient protein kinase 1)
- ANKRD28 (ankyrin repeat domain 28)
- FNDC3B (fibronectin type III domain containing 3B)
- PRKCA (protein kinase C alpha)
- ANTXR1 (ANTXR cell adhesion molecule 1)
- CLIC4 (CLIC family member 4)
- FN1 (fibronectin 1)
- NF1 (neurofibromin 1)
- ATXN1 (ataxin 1)
- GNB1 (G protein subunit beta 1)
- NAV3 (neuron navigator 3)
- TMSB10 (thymosin beta 10)
- MBD5 (methyl-CpG binding domain protein 5)
- IL1RAPL1 (interleukin 1 receptor accessory protein like 1)
- FBXL7 (F-box and leucine rich repeat protein 7)
- PMEPA1 (prostate transmembrane protein, androgen induced 1)
- BRIP1 (BRCA1 interacting DNA helicase 1)
- TGFBR2 (transforming growth factor beta receptor 2)
- FER (FER tyrosine kinase)
- ASAP1 (ArfGAP with SH3 domain, ankyrin repeat and PH domain 1)
- VPS13B (vacuolar protein sorting 13 homolog B)
- WWOX (WW domain containing oxidoreductase)
- FOXP1 (forkhead box P1)
- ITPR2 (inositol 1,4,5-trisphosphate receptor type 2)
- KLF12 (KLF transcription factor 12)
- NAALADL2 (N-acetylated alpha-linked acidic dipeptidase like 2)
- ARF1 (ARF GTPase 1)
- CAPN2 (calpain 2)
- TENM2 (teneurin transmembrane protein 2)
- LPP (LIM domain containing preferred translocation partner in lipoma)
- CD82 (CD82 molecule)
- LRMDA (leucine rich melanocyte differentiation associated)
- PRSS23 (serine protease 23)
- GLS2 (glutaminase 2)
- EGFR (epidermal growth factor receptor)
- TPM1 (tropomyosin 1)
- CAVIN1 (caveolae associated protein 1)
